Organism: Homo sapiens
Source: Enrichr library RNAseq Automatic GEO Signatures Human
Set type: genes differentially expressed between conditions of a GEO RNA-seq study

Up-regulated or higher (250):
ABO, ABRACL, ABRAXAS1, AC005154.7, AC110615.1, AC125232.1, ACSM3, ACTB, ADAMTS1, ADGRG1, ADIPOR1, AFF1, ALAD, ANXA11, APH1B, ARMCX7P, ATOX1, ATP2B4, ATP5F1E, ATP5IF1, ATP6V0C, ATP6V0E1, ATP6V1B2, ATP8A1, ATXN1,
AZU1, B2M, BAALC, BACE2, BMP2K, BTN3A1, BTN3A2, C6orf89, CD164, CD302, CD55, CDC42EP3, CDC42SE2, CDCA7L, CELF2, CERKL, CH507-42P11.8, CH507-9B2.4, CHPT1, CHST11, CNOT6L, CNOT8, CNPPD1, CNRIP1, COLEC10,
COQ2, COX20P1, COX7A2, COX7B, CREG1, CSF2RB, CSTB, CTD-2369P2.12, CYBRD1, DAGLB, DCK, DENND3, DMTN, DTX3L, ELF4, EPCAM, ERMP1, FAM110A, FAM78A, FCER1G, FCGRT, FECH, FGD4, FPGS, FZD6,
GAB3, GALC, GALNT18, GJA4, GLRX, GPR85, GPX1, GRAMD2B, H2BC12L, H2BC21, HCLS1, HCST, HERC6, HIGD1A, HMGB1P5, HS6ST1, HVCN1, HYAL3, IFFO1, IFI27, IFI6, IFIH1, IKBKGP1, IRF2, ITM2A,
IVNS1ABP, JAK2, JUND, KCNE3, KCNK17, LAMP2, LCP2, LMO2, LNPEP, LOC102724594, LRFN4, LRRC75A, LST1, LXN, MACIR, MAMDC4, MAML3, MAP2K6, MARCHF2, MAX, MBNL1, MEF2C, MEIS1, MFSD1, MGST2,
MIF, MLX, MOB1A, MX1, MXD1, MYCN, N4BP2L1, NAMPTP1, NDRG3, NDUFA12, NEK6, NEO1, NGFR, NHLRC3, NIPAL2, NIPSNAP3B, NME1-NME2, NPM3, NPR3, NRARP, NRGN, NRROS, NT5C3A, OSBP2, OSTF1,
PAK2, PAPSS1, PARP12, PARP9, PCYOX1L, PHACTR1, PI4K2B, PICALM, PIEZO1, PIGN, PIK3CD, PIK3R3, PLCG2, PLD1, PLEKHF2, PLP2, PMCH, PPM1H, PRR13, PRXL2A, PTDSS1, PTPRVP, PYGL, PYURF, RASSF2,
RFLNB, RGS10, RNASE1, RNF166, RP11-111K18.1, RP11-1212A22.4, RP11-423H2.1, RP11-468E2.1, RP11-665C16.9, RP11-673C5.1, RPIA, RPL38, RPS10-NUDT3, RPS3AP5, RPS3AP6, RTN3, RWDD4, S100A4, SCAMP2, SCCPDH, SCN9A, SDHAF2, SERAC1, SERPING1, SERTAD2,
SETBP1, SGK3, SH3BGRL, SLC18B1, SLC25A29, SLC25A43, SLC29A1, SLC35G1, SLC36A1, SLC39A3, SLC40A1, SLCO4C1, SLIRP, SNX14, SPAST, SPCS1, SPTA1, SPTLC2, SPTSSA, STIMATE-MUSTN1, STING1, STOM, STX7, SUCNR1, SUMO1P3,
SUSD6, SYNGR2, TAF9, TAPT1, TBC1D24, TCF15, THBS1, TMEM131L, TMEM170B, TMEM267, TMEM50A, TMEM50B, TNFSF10, TOMM6, TRIM46, TRIR, UROS, VANGL1, VPS37B, WIPF1, YPEL2, YWHAG, ZDHHC14, ZFP36L2, ZXDB

Down-regulated or lower (250):
CCHCR1 SH3BP5L GATA6 GJA5 SPOPL APOE VASH1 DDR2 BEX1 CYB561 HLA-A DOK4 SNURF SPDL1 ADRA2A NFATC1 LLGL1 PARD3 TAF7 FLRT2 DYNC2I1 CYB5R2 AXL LLNLF-173C4.1 PLAT
PROCR ALDH2 ITGA3 KCNS3 EXOC6B SLC2A3 ETV4 PTPRF CCDC136 SPRY1 SCN2A CNOT12 NPR1 GCOM1 PLEC PSAT1 NDUFC2-KCTD14 MTHFD1L INAVA BAZ2A E2F1 KRT19 CTD-2331H12.8 GPANK1 ANKRD6
SMAD7 DACH1 SLC16A3 SDCBP TRRAP PKDCC CAPN5 SDC3 SOST P3H3 ENC1 ZNF432 DDR1 AC104534.3 NTRK1 SEC63P1 PIMREG IGSF9B FIBIN SBF1 MIOS KRT18 TUB ARHGEF10 CTSV
ZNF417 EBNA1BP2 TLR4 RUFY3 TAC3 TBC1D4 SVEP1 HCN1 BRSK1 TP53BP1 ZNF585A OLFM2 PJA1 CCDC80 MYOCD GALNT13 BZW1P2 COL1A1 HYOU1 GPT2 SARDH GLIS2 SP5 CTC-487M23.8 DNAJB5
MBOAT7 AMOTL1 ESRRG UNC13A GPR176 SEMA7A EDIL3 DGKB SHMT2 BCAR1 NBPF10 UNC5C SYAP1 GPC1 LRRN2 GCSHP5 MDK KIF7 NTS AL135787.1 ABC7-42404400C24.1 GFI1 ELAVL2 ISM1 CUEDC1
ZNF202 AATF TCEAL5 ACSL6 ANKRD26 PABPC5 WDR44 EPB41L2 ITM2C COL4A5 GPSM1 PER1 HAND1 COL4A6 HSPA2 ZAP70 GRAP2 ASAP3 NFKB2 MYRF PTN PCDHB8 ZNF274 SDC4 KIF21A
TMEM200B ERCC6L2 TEK RASGEF1B DLG5 CREB3L1 PPFIBP2 POFUT2 PFKP VANGL2 SYTL5 CARS1 ART4 CREB5 RP11-140L24.4 COL1A2 ZNF486 SLC12A4 PTCH1 MME GRAMD1B FREM2 NKD1 NASP PCDH10
LSR FBLN1 MT1X ASNS BIN1 NXPH2 FBLN2 ANKRD11 CASZ1 EMX1 LRRC4B RCOR2 KRT8 KLC2 GTSE1 SLC3A2 GCC2 NRP2 TNIK JDP2 PANX1 MRAP2 COL5A1 PTPRN2 CEP170B
PRR9 ARHGEF40 DNAAF5 CFAP45 TAGLN CDC25C LMNB2 EPHA1 ANKHD1-EIF4EBP3 TPM2 BMPER DPYSL4 RP11-977G19.10 RP11-452N17.1 MIS18BP1 SLAMF7 STARD8 DYNLT3 CES1 PCSK2 ITGB1P1 FGFBP3 WSCD1 PTPRS AC068657.2
AC127070.1 CNN1 SDHAP2 TAOK2 C1orf226 CENPF NEFH MACROH2A2 HLA-DMB CDH11 NCAM1 ADAMTS9 FLNC PLEKHA6 MMP2 FAT1 SQSTM1 LRP1 GPRC5C ACSS3 PHGDH OBSCN ST6GAL1 COL16A1 LIN28A

Gene set: Gata2 Dispensable Hemogenic Endothelial-To-Hematopoietic GSE102767 4
Study: GSE102767
